ganciclovir-3368
Homo sapiens, Harmonizome dataset CMAP Signatures of Differentially Expressed Genes for Small Molecules

Set type: small molecule perturbation
Association: gene-small molecule associations by differential expression of gene following small molecule perturbation
Measurement: gene expression by microarray

Increased expression (98):
SRRT, CCN3, COL6A1, CD8A, PRM1, NNAT, PLXNA2, OR10H1, ERP44, PHC3, MIER2, FCER1G, TNFRSF25, NCLN, TCF20, IGKV1D-13, IFIT1, CEACAM4, KCNMA1, TRIM38, MUC2, ULBP1, ITPK1, ADAM8, TBXT,
KCNMB1, SHFL, LTBP2, PRR34, CYP4F12, TGM2, CNTNAP3B, HOXB6, SLC5A2, BCL2L2, MAPK7, SLC10A1, TAOK2, TNFSF4, MYCNOS, FRMD4A, FZD5, RUNDC3A, ASIC2, STS, MRC2, CILP, MSR1, CD52, AHSG,
GNAO1, HLF, GPER1, B3GNT4, TM4SF1, H3C7, HIVEP3, NR3C1, GAS2L1, CYP3A5, NDN, KDM4B, MMP11, FLRT2, GGA1, PTPN11, GSTP1, DAPK3, TRBC1, KRT37, EGFR, MSC, ADGRE1, NDRG2, PCSK6,
UBA6, CSF2RB, PLCL2, PTK2B, TRIM29, CD6, MVB12B, GUCA1B, DOP1B, AKAP8L, NID1, ITGB3, MST1, KIF21B, MYL11, GGT1, STXBP5L, SOAT2, CYP2C9, KCNAB1, PADI3, SAMD9, ERAP1

Decreased expression (99):
- ABCB8 (ATP binding cassette subfamily B member 8)
- ABHD18 (abhydrolase domain containing 18)
- ACTL8 (actin like 8)
- ADTRP (androgen dependent TFPI regulating protein)
- ALOX12P2 (arachidonate 12-lipoxygenase pseudogene 2)
- ALOX15 (arachidonate 15-lipoxygenase)
- ANXA2P3 (annexin A2 pseudogene 3)
- AP1S1 (adaptor related protein complex 1 subunit sigma 1)
- ARPIN (actin related protein 2/3 complex inhibitor)
- B3GNT2 (UDP-GlcNAc:betaGal beta-1,3-N-acetylglucosaminyltransferase 2)
- BRIP1 (BRCA1 interacting DNA helicase 1)
- CATSPERZ (catsper channel auxiliary subunit zeta)
- CBR4 (carbonyl reductase 4)
- CTSF (cathepsin F)
- CYP20A1 (cytochrome P450 family 20 subfamily A member 1)
- DAPP1 (dual adaptor of phosphotyrosine and 3-phosphoinositides 1)
- DMC1 (DNA meiotic recombinase 1)
- DNAJC22 (DnaJ heat shock protein family (Hsp40) member C22)
- DPY19L1P1 (DPY19L1 pseudogene 1)
- DYSF (dysferlin)
- EDAR (ectodysplasin A receptor)
- EGR3 (early growth response 3)
- EIF2S3 (eukaryotic translation initiation factor 2 subunit gamma)
- ELOVL4 (ELOVL fatty acid elongase 4)
- EPB41L5 (erythrocyte membrane protein band 4.1 like 5)
- ERN1 (endoplasmic reticulum to nucleus signaling 1)
- ERN2 (endoplasmic reticulum to nucleus signaling 2)
- FAM131A (family with sequence similarity 131 member A)
- FGD1 (FYVE, RhoGEF and PH domain containing 1)
- FKBP14 (FKBP prolyl isomerase 14)
- FKBPL (FKBP prolyl isomerase like)
- GINS4 (GINS complex subunit 4)
- GLB1L (galactosidase beta 1 like)
- GMEB1 (glucocorticoid modulatory element binding protein 1)
- GMPR (guanosine monophosphate reductase)
- GUSBP3 (GUSB pseudogene 3)
- H1-4 (H1.4 linker histone, cluster member)
- H4C4 (H4 clustered histone 4)
- HOXC5 (homeobox C5)
- IFNAR1 (interferon alpha and beta receptor subunit 1)
- KIFC1 (kinesin family member C1)
- LRP5L (LDL receptor related protein 5 like (pseudogene))
- LRRC37A3 (leucine rich repeat containing 37 member A3)
- LYPLA2P1 (LYPLA2 pseudogene 1)
- MAP3K1 (mitogen-activated protein kinase kinase kinase 1)
- MAP3K8 (mitogen-activated protein kinase kinase kinase 8)
- METTL16 (methyltransferase 16, RNA N6-adenosine)
- MICOS10P1 (MICOS10 pseudogene 1)
- MPP3 (MAGUK p55 scaffold protein 3)
- NME6 (NME/NM23 nucleoside diphosphate kinase 6)
- NUBPL (NUBP iron-sulfur cluster assembly factor, mitochondrial)
- ONECUT2 (one cut homeobox 2)
- OPA3 (outer mitochondrial membrane lipid metabolism regulator OPA3)
- OSMR (oncostatin M receptor)
- PDIA3 (protein disulfide isomerase family A member 3)
- PGGHG (protein-glucosylgalactosylhydroxylysine glucosidase)
- PHEX (phosphate regulating endopeptidase X-linked)
- PHF14 (PHD finger protein 14)
- PIGH (phosphatidylinositol glycan anchor biosynthesis class H)
- PLA2G10 (phospholipase A2 group X)
- PLA2G3 (phospholipase A2 group III)
- PLCD1 (phospholipase C delta 1)
- PMCHL1 (pro-melanin concentrating hormone like 1 (pseudogene))
- POLH (DNA polymerase eta)
- POM121 (POM121 transmembrane nucleoporin)
- PRRG4 (proline rich and Gla domain 4)
- PSPH (phosphoserine phosphatase)
- RAB3A (RAB3A, member RAS oncogene family)
- RALGPS2 (Ral GEF with PH domain and SH3 binding motif 2)
- RCBTB2 (RCC1 and BTB domain containing protein 2)
- RHBG (Rh family B glycoprotein)
- RPAP1 (RNA polymerase II associated protein 1)
- RSPH14 (radial spoke head 14 homolog)
- SECTM1 (secreted and transmembrane 1)
- SERGEF (secretion regulating guanine nucleotide exchange factor)
- SIX1 (SIX homeobox 1)
- SLC12A8 (solute carrier family 12 member 8)
- SLC46A3 (solute carrier family 46 member 3)
- SLC5A5 (solute carrier family 5 member 5)
- SMG1 (SMG1 nonsense mediated mRNA decay associated PI3K related kinase)
- SOWAHC (sosondowah ankyrin repeat domain family member C)
- SPEG (striated muscle enriched protein kinase)
- SPSB1 (splA/ryanodine receptor domain and SOCS box containing 1)
- STARD5 (StAR related lipid transfer domain containing 5)
- SUZ12P1 (SUZ12 pseudogene 1)
- TARP (TCR gamma alternate reading frame protein)
- TBL1XR1 (TBL1X/Y related 1)
- TEP1 (telomerase associated protein 1)
- TMEM242 (transmembrane protein 242)
- TOP6BL (TOP6B like initiator of meiotic double strand breaks)
- TRIM16 (tripartite motif containing 16)
- UPK2 (uroplakin 2)
- XRCC2 (X-ray repair cross complementing 2)
- ZFHX4 (zinc finger homeobox 4)
- ZFP30 (ZFP30 zinc finger protein)
- ZNF430 (zinc finger protein 430)
- ZNF652 (zinc finger protein 652)
- ZNF701 (zinc finger protein 701)
- ZNF721 (zinc finger protein 721)
